Gene list: CPC016 HEPG2 6H-cyclopiazonic acid-10.0
Species: Homo sapiens
Database: Enrichr library LINCS L1000 Chem Pert
Set type: genes differentially expressed after treatment with a drug or compound
Resource: https://clue.io/

Up-regulated or higher (48):
CRYGB, AKAP13, ATP2B2, CARD10, RBM15B, MAIP1, TWF2, ERLIN1, JUN, ALDH9A1, AICDA, GAPDH, SPINK2, ASRGL1, RFPL2, RRP8, XPNPEP2, ATP11B, MVB12B, PLS1, PRKAG2, EPN2, CLEC1B, COQ8A, CRYGC,
CDHR1, LSM14A, CROCC, ALDOA, PKP3, COL8A2, PTMA, POLE2, PPP1R14B, CHN2, TPM1, RFX1, C5, ADH5, SLC3A2, LOX, FOXF1, NR4A2, DNMT3L, DBH, CCL25, SOS2, SNCA

Down-regulated or lower (27):
ADRB2 ALDH3B1 ALOX5 APMAP ARSD ATF4 ATP5MJ ATRX C6orf62 CACNA1I CCDC25 CD24 CDC14B CDK6 CMPK1 CPNE3 CTNNA1 DNAL4 ENPP1 IL13RA1 ITCH KCNJ12 MELK MTCL1 NRG1
TMEM230 ZNF10
